Gene set: PS2APP Astrocyte Transgenic 13 months GSE75431
Species: Mus musculus
Database: Enrichr library RNA-Seq Disease Gene and Drug Signatures from GEO
Study: GSE75431
Set type: genes differentially expressed between conditions of a GEO RNA-seq study
Resource: http://www.ncbi.nlm.nih.gov/geo/

Up-regulated or higher (497):
5031410I06Rik 5730480H06Rik Aatf Abca2 Abcc5 Abcc8 Abcf3 AC149090 AC152063 AC182748 Acin1 Actn1 Actn4 Actr1b Adam15 Adar Add2 Adgrb1 Adgrb2 Agap2 Ahi1 Aifm3 Akap13 Akap8 Akap8l
Akt2 Ankrd13b Ankrd24 Ankrd27 Ap1b1 Ap1m1 Ap2a1 Ap3b2 Ap3d1 Apba2 Apc2 App Arfgef3 Arhgap21 Arhgap26 Arhgap29 Arhgef1 Arhgef10 Arid4a Arid4b Atf6b Atg2a Atp13a1 Atrx Treml6
B4galnt1 B4galnt4 Baz2a BC022960 Bin1 Bmp1 Brd9 Cabin1 Cacna1d Cacna1g Cacna1h Cacna2d3 Cacnb1 Cadps Camk2b Camsap2 Camsap3 Camta2 Caps2 Ca11 Carmil3 Cc2d2a Ccar1 Ccdc34 Ccdc57
Ccdc88c Ccdc92 Ccnl2 Cdc42bpb Cdk11b Cdr1 Celf3 Celsr3 Cep131 Cep162 Cep250 Cep290 Cep70 Cep83 Cfap36 Chd3 Chd5 Chd8 Cherp Chm Cit Ciz1 Clcn2 Clip1 Clk2
Cnot3 Cntln Cntrl Cog1 Col5a1 Col6a1 Col6a4 Coro6 Cpne6 Cpsf3 CR974586 Crocc Crp Csmd2 Csn2 Ctsa Cttnbp2 Cul9 Cwc22 Cyfip2 Cyth1 Dab1 Dapk1 Dbn1 Dctn1
Ddx10 Ddx39b Ddx46 Dennd6b Dgkz Dlg4 Dlgap2 Dmd Dmtn Dnah1 Dnajc21 Dnm1 Dnm2 Dnmt1 Dock4 Dock9 Dop1b Drc4 Dtx3 Dus3l Dync1h1 Dync1i2 Dync2i1 Dzip1 Edc4
Eef2 Ehmt2 Eif3a Eif3c Eif4a2 Eif4ebp1 Eif4g3 Epb41 Epb41l1 Epb41l2 Eps15l1 Erc2 Erdr1x Evi5 Exosc10 Fam120b Fam193b Farp1 Fcho1 Fcho2 Fcrl6 Filip1 Flii Flna Flnb
Fmn1 Fmnl2 Gbp5 Gigyf1 GM10715 GM10717 GM10718 GM10719 GM10721 GM10722 Gm10780 GM10800 GM10801 Atp6-ps GM11168 Gm12346 Gm13301 Gm14288 Gm14412 Gm17132 GM17615 Gm18451 Mtrnr2l7 GM21738
Gm28635 Gm29288 Gm37102 Gm3883 Gm4202 Gm42669 Gm44060 Gm5446 Gm5859 Gm6776 Gm8502 Gmip Gnl2 Golga1 Golga3 Gon4l Gps2 Gramd1a Gria1 Grik5 Grin1 Grina Grm7 Gtf2f1 Gtf3c1
Gucy1b1 H4c16 Hcfc1 Hdac5 Hdac7 Hdgfl2 Hdlbp Herc2 Hook1 Hsf1 Hsph1 Ice1 Ift38 Ift54 Ikbip Inf2 Inpp5e Ints1 Ints3 Ipo4 Itsn2 Jakmip2 Jakmip3 Kalrn Kat2a
Kcnh1 Kcnt1 Kif1a Kif21b Kif5c Kifc2 Klc1 Kmt2d Kmt2e Kri1 Ktn1 Lars2 Leng8 Limch1 Limk2 Lmo7 Lmtk3 Lpcat4 Lpin1 Lrp1 Lrrc45 Lrrc75b Lrrc8a Lrrfip1 Lrrfip2
Luc7l3 Lztfl1 Macf1 Map3k12 Map7d1 Map7d2 Mapk8ip3 Mast1 Med12 Med15 Med24 Mfap1b Mib2 Mink1 Mphosph8 Mprip Mroh1 mt-Atp6 mt-Co1 mt-Co2 mt-Co3 mt-Cytb mt-Nd1 mt-Nd2 mt-Nd4
mt-Nd4l mt-Nd5 Mtcl3 Mybbp1a Myh10 Mylk Myo18a Myo5b Myo5c Myo9b Myrip Naaa Nacad Nat10 Nav1 Nbeal2 Ncor2 Nefm Nemf Nfxl1 Ngef Nin Noc2l Nop14 Nox4
Npm1 Npr2 Nsmf Nucb2 Nup93 Odf2 Ogdhl Otof Pabpn1 Pacsin1 Pan2 Pank4 Papola Parp6 Pcgf2 Pcyt2 Pde2a Phc1 Phc2 Phf2 Pi4ka Pign Gpi1 Pinx1 Pitpnm2
Pkd1 Pkp4 Plcg1 Plch2 Pld3 Plekhg5 Plod1 Plxnb2 Plxnd1 Pnisr Ppfia1 Ppfia4 Ppp1r10 Ppp1r12a Ppp1r12c Ppp6r1 Ppp6r2 Ppp6r3 Prkdc Prpf38b Prpf39 Prpf40b Prr36 Prrc2a Prrc2b
Prrt2 Psip1 Ptk2b Ptprs Pxdn Rabl2 Rabl6 Rap1gap Rasgef1a Rasgrf1 Rbfox2 Rbm25 Rnf112 Rnf123 Robo3 Rock1 Rogdi Rps6kb2 Rreb1 Rsl1d1 Rusc1 Sacs Safb Safb2 Sart3
Sbf1 Scap Scaper Scrib Setd1a Sf3b2 Sfpq Sfswap Sh3glb2 Shc2 Skic2 Slit1 Sltm Smarca1 Smarca4 Smarcc1 Smarcc2 Smc3 Snrnp70 Snx32 Son Sorbs1 Sptan1 Sptbn2 Sptbn4
Srek1 Srek1ip1 Srrm1 Srrm2 Srrt Stat2 Stxbp1 Sugp1 Supt6 Syngap1 Szt2 Tada2a Taf15 Tatdn2 Tbce Tcerg1 Tcf25 Tecr Thoc2 Thoc5 Thy1 Timm44 Tle2 Tmem131 Tmem63b
Tmem63c Tmem94 Tpr Traf7 Trank1 Trim46 Trio Trp53bp1 Trrap Tsc2 Tspoap1 Tspyl2 Tubgcp6 Tut4 Ubc Ube2o Ubp1 Ubr4 Ulk1 Unc13a Unc13b Upf3b Usp5 Usp8 Vegfa
Vmn2r55 Vps13c Vwa5b2 Vwa8 Xpo1 Yeats2 Zfp1 Zfp317 Zfp335 Zfp458 Zfp512b Zfp598 Zfp955a Zmym3 Zmynd8 Zfp182 Zfp414 Zfp445 Zkscan16 Zfp523 Zranb2 Zscan18 Zswim8

Down-regulated or lower (498):
Bltp1, 6820431F20Rik, Maip1, 9930111J21Rik2, Aak1, Abhd18, Abi2, AC132444, AC182748, Acaca, Acad9, Acadsb, Acer3, Adam22, Adam23, Adgrb3, Adgrl3, Adgrv1, Ago3, AI314180, AI593442, Akap9, Ank2, Ank3, Ankrd11,
Ankrd17, Anks1b, Ano3, Ap1s3, Apc, Arglu1, Arhgap20, Arhgap32, Arhgef9, Arpp21, Astn1, Asxl2, Atf7ip, Atp1a3, Atp1b1, Atp2a2, Atp2b1, Atp2b2, Atp2b4, Atp8a1, Atrn, Auts2, AW822252, B3galt2, Samtor,
Bcl11a, Bclaf1, Bicd1, Birc6, Bmpr2, Brwd1, Bsn, Cacna1c, Cacna1e, Cacna2d1, Cacna2d4, Cacnb4, Cadm2, Cadm3, Calb1, Calm1, Camk2d, Camk4, Camta1, Ca5b, Cd47, Cdc42bpa, Cdc73, Cdk14, Cdk15,
Celf1, Celf2, Celf4, Cep170, Cers4, Ces5a, Chd9, Chka, Chpt1, Clasp1, Clasp2, Clcn3, Clk4, Cmah, Cnksr2, Cntn1, Cobl, Comt, Cop1, Cpa6, Cpeb4, Cplx2, Cpsf6, Crb1-ps, Csmd1,
Csmd3, Csnk1a1, Cspp1, Cul4a, Cyb5r4, Nopchap1, Macir, D5Ertd579e, D630045J12Rik, Ferry3, Dcdc2c, Dclk1, Dcx, Ddx5, Dennd1b, Dennd5b, Dhtkd1, Dlg2, Dlgap1, Dlx6, Dmxl1, Dmxl2, Dnajb14, Dock10, Dock3,
Dop1a, Dpp10, Dtnb, Dusp11, E030030I06Rik, Elmod1, Elmod2, Eml5, Enah, Epha5, Eprs1, Ermp1, Etnk1, Exoc5, Fam171b, Fam229b, Fat3, Fgd4, Fhip2b, Fnbp1l, Frrs1l, Fry, Fstl1, Fubp1, Fus,
Fut9, Fyco1, Gabbr1, Gabra2, Gabrb1, Gabrb3, Gad1, Galnt11, Gatad2b, Gin1, Glrx2, Gls, GM10025, GM10038, GM10040, Gm10563, Gm11960, Gm13722, Gm14296, Gm14391, Gm14735, Gm15807, Gm17131, Gm2011, Gm21092,
Gm21244, GM21750, Gm21769, GM21897, GM21962, Gm2316, Gm37515, Gm3755, Gm37601, Gm38356, Gm38393, Gm42718, Gm42785, Gm42857, Gm42927, Gm43540, Gm44578, Gm44715, Gm45038, Gm45105, Gm4631, Semp2l1, Gm6480, Gm6483, GM9864,
Gm9964, Gmcl1, Golgb1, Gpatch8, Gpm6a, Gpm6b, Gpr26, Gprasp1, Gria2, Gria3, Gria4, Grik2, Grin2a, Grin2b, Grk4, Grm5, Gsk3b, Hace1, Haus8, Hddc3, Hectd2, Herc1, Hexd, Hivep2, Hivep3,
Hnrnpa2b1, Hnrnpa3, Hnrnph1, Hnrnpr, Hnrnpu, Homer1, Hook3, Hsp90b1, Huwe1, Ift80, Igsf11, Ildr2, Ilf2, Insrr, Itga4, Itpr1, Jmjd1c, Jpt2, Kat6b, Kcna2, Kcnb1, Kcnb2, Kcnh7, Kcnq2, Kcnq3,
Kdm5d, Kidins220, Klhl20, Kmt2a, Krit1, Large1, Lhfpl4, Lnpk, Lrba, Lrfn5, Lrp1b, Lrrc7, Lrrk2, Lrrtm4, Lsamp, Luc7l2, Map1a, Map1b, Map2, Mapk10, Mat2a, Matr3, Mbd5, Mbnl1, Mbnl2,
Mcoln1, Mdga2, Mdm4, Me3, Mef2a, Mef2c, Meis2, Mical2, Mid1, Mkln1, Mmachc, Mmp12, Mon1b, Mrgprc2-ps, Mrgpre, Mrpl48, Mtdh, Mterf3, Mycbp2, Mylk4, Nav2, Nbea, Ndufb2, Nedd4, Negr1,
Nf1, Nfat5, Nlk, Noct, Nptn, Nrcam, Nrxn1, Nrxn3, Ntrk2, Ntrk3, Nvl, Ogt, Opcml, Orc3, Orc4, Ovgp1, Pak2, Pan3, Pbx1, Pcdh10, Pcdh9, Pclo, Pcsk2, Pde7b, Pds5a,
Pecam1, Peg3, Pex5l, Pfkp, Phactr1, Phc3, Phf14, Phf24, Phip, Phkg1, Pias4, Pikfyve, Pkib, Plxna2, Pot1b, Pou1f1, Ppp1r9a, Ppp2r5a, Ppp3ca, Prkcq, Prl8a1, Prrc2c, Psd3, Psg16, Psmc2,
Ptbp2, Pten, Ptprd, R3hdm1, Rab3c, Rab3gap1, Rab6b, Rabgap1, Rabgap1l, Ralgapa2, Rapgef2, Raph1, Rasgrp1, Rb1cc1, Rbm4b, Rbm5, Rc3h2, Rfx3, Rfx7, Rhox8, Rilpl2, Rnf150, Robo2, RP23-296K6, Rsrp1,
Rtn1, Rtn3, Rtn4, Runx2, Saa3, Scai, Scin, Scn2a, Scn3a, Scn8a, Sec61a1, Senp7, Serbp1, Sesn3, Sf3b1, Sgip1, Sh3gl2, Shank1, Sik2, Sipa1l1, Slc10a2, Slc12a6, Slc1a2, Slc1a3, Slc24a2,
Slc25a36, Slc38a6, Slc4a10, Slc6a17, Slc9b2, Slitrk1, Smg1, Smim14, Snap25, Snap91, Snhg11, Sorbs2, Sorl1, Spaca6, Spock2, Spop, Srgap3, Srpk2, Srsf5, Ssbp2, Ssh2, St8sia3, Stox2, Strbp, Stxbp5,
Stxbp5l, Sv2b, Sv2c, Syp, Syt1, Syt11, Tacc1, Tanc2, Tardbp, Tcf4, Tet2, Tia1, Tial1, Tmem181a, Tmem245, Tmem72, Tmx4, Tnfrsf11a, Tnik, Tnr, Tnrc6b, Tor1aip1, Tra2a, Traf5, Trim2,
Trim24, Trim9, Tspan18, Tspan7, Ttc14, Ttc3, Ttyh1, Tulp1, Txndc16, Ube2d3, Ube3a, Ubn2, Ubr5, Unc5c, Unc79, Unc80, Usp34, Usp4, Usp53, Usp9x, Uty, Vezt, Vmn1r58, Vps37a, Wdr31,
Wdr37, Wnk1, Xpnpep1, Xpo7, Ylpm1, Ythdc1, Ywhaz, Zbtb20, Zbtb37, Zbtb38, Zc3h7a, Zcchc7, Zdhhc20, Zdhhc21, Zeb1, Zeb2, Zfp207, Zfp280d, Zfp37, Zfp488, Zfp644, Zfp950, Zkscan3
